# Loaded Embryo 2-Cell Zgw GSE85477 2

Organism: Mus musculus
Source: Enrichr library RNAseq Automatic GEO Signatures Mouse
Set type: genes differentially expressed between conditions of a GEO RNA-seq study

Up-regulated or higher (250):
3110001I22RIK, 4921504E06Rik, 4930503L19Rik, A430033K04Rik, Abca4, Abhd4, Ablim1, AC123873.1, AC125149.5, AC132444.3, AC140365.1, AC163611.1, Acte1, Adgrg1, Adipor2, ADSS, AI314180, Alyreffm15, Alyreffm16, Alyreffm17, Ankrd27, Arap2, Arb2a, Arid4a, Arpc3,
Asah2, Aspm, Ass1, Atp10a, Atp6v1c1, Atrx, Aup1, B4galt6, Bank1, Baz2a, Birc3, Bnc2, Bptf, Btrc, Cabyr, Casp8ap2, Ccdc15, Ccr3, Ccser2, Cep15, Chac2, Cirsr, Cnot6l, Cnpy1, Commd10,
Cops2, Crbn, Cs, Ctcf, Cym, Cyp26a1, Cyp2c69, Cypt4, Dcaf1, Dennd4a, Dennd6a, Dhx15, Dlst, Dmxl1, Dnaaf10, Dnajc21, Donson, Dpy19l3, Dync1i2, Egfr, Eif4e3, Entpd1, Eps8, Erbin, Ermp1,
Ess2, Evi5, Ezh2, Fam161a, Fbp1, Fbxw14, Fbxw20, Fbxw24, Fbxw28, Fgf21, Fkbp3, Fmn2, Foxj3, Frmd4a, Fut8, Gata4, Gcc2, Gcm2, Gdap1, Ggta1, Gm15285, Gm15544, Gm16867, Gm17815, GM21293,
GM42688, Gm44133, Gm4971, Gm5127, Gm527, Gm5989, Gm6346, Gm6348, Gm7647, Golga4, Golgb1, Gprc5a, Hif1a, Hmgcl, Hsdl1, Ifi27, Ipcef1, Irf6, Jakmip3, Kdelr1, Kif22, Kif3b, Klhl7, Kyat3, Lmo7,
Lpin2, Lrch1, Lrrc34, Lrrfip2, Lsm14a, Mcm10, Mdh1, Hgf, Mllt10, Morc2a, Msl2, Mtap, Mup-ps12, Mutyh, Myo5b, Ncapg2, Nceh1, Nexn, Nhlrc2, Nipsnap1, Nlrp14, Nlrp4f, Nmu, Npffr2, Nphp4,
Nrbf2, Nup160, Nyap2, Oas1d, Oas1h, Optn, Or10d5j, Or1e1c, Orc5, Patl1, Peli2, Pepf, Phf20, Pla2g4c, Plac1, Plcxd3, Ppm1b, Ppp2r5c, Pramel36, Pramel41, Pramel44, Pramel46, Pramel49, Pramel53, Prss12,
Psd3, Ptdss1, Pter, Ptpdc1, Ptprn, Qtgal, Rab3gap2, Raf1, Rassf5, Rbm33, Rbmyf3, Rbpms2, Rcc1l, Rgs2, Rnf214, Rspo2, Rundc3b, Satb1, Scamp4, Serpinc1, Sh3d19, Shc4, Shroom2, Shroom4, Slc16a10,
Slc18a2, Slc25a30, Slc7a11, Slco3a1, Smarca1, Smarcd2, Sms, Snph, Socs7, Spaca5, Spag7, Spire1, Srp54b, Srp72, Srsf5, Stag1, Stard13, Stau2, Steap2, Stk32b, Sult4a1, Syce1, Taf3, Tent5c, Tmem117,
Tmem18, Tmod2, Togaram1, Tram2, Tsnax, Ttk, Vsnl1, Wdr26, Wdr53, Wdr76, Xkr4, Yipf2, Ythdf3, Zc3h6, Zfp28, Zfp345, Zfp353-ps, Zfp420, Zfp57, Zfp68, Zfp69, Zfp729b, Zfp738, Zfp759, Zkscan8

Down-regulated or lower (250):
Rpl9, Gm3604, Romo1, Uba2, Psmc6, Rpl39, Rplp2, Prkn, Adrb3, Tomm5, Clec2e, Rnaseh2a, Gprasp1, Spic, Gm12918, Cox8a, Omt2a, Rpl36, Prpf38a, Rpl24, Arglu1, Eif4ebp1, Cdc20, Gtf2h5, Gna11,
Sumo2, Pdrg1, Sds, Myb, Rps17, Zfp36l2, Gm44511, Rpl37, Ets1, Cdc42ep5, Gm13370, Ints6l, Thg1l, mt-Nd2, Dusp26, Rps27a, Med31, Polr2h, Agmat, Ascl2, Tango6, Myl6, Rps14, Tmed5, Tcl1b3,
Pramel56, Mylpf, Itpripl1, Gm6902, Ubl5, Chchd2l2, Uba52, Timm10, Paip1, Trappc3, Dppa3, Psmg2, Cd74, Prdx6, Nxt1, Bmyc, Gm13736, Nme2, Psmb10, Nol4l, Igfbp5, Rpl37a, Tefm, Rps10, Dtwd1,
Tagln2, Gm32996, Depdc1b, Cox5a, Sys1, Rpl31-ps8, Gm10240, Kdm5a, Manf, Dppa5a, AI413582, Clhc1, Rpl35, Stk17b, Uqcc5, Rps26, Rpl30, Reg1, AK010878, Pcsk1n, Ss18l2, Polr2j, Tpt1-ps3, Ofcc1, Ythdf2,
Rpl10-ps1, Gm9830, Hoxd10, Rpl39l, Fxyd5, Dynll2, Ska1, Cox7b, Ppcs, Fth1, Cib1, Ppih, Mrps30, Slc13a4, Alg8, Atp5if1, Rpl31, Rps20, Grm2, Serf2, Zfp367, Zfp386, Celf4, Myo10, Arl6ip5,
Fbxl6, Rpl27, Atp5mc1, Gm12615, Dck, Ier3ip1, Aprt, Dnah12, Rps25, Cenpl, Znhit3, Rps11, Kpna6, Tex15, Elovl6, Map1lc3b, Ccnt1, Mark2, Gm4850, Rps27l, Cmbl, Tfap2c, Socs2, Gm4332, Supt4a,
Gm10288, Bola2, Lsm2, Rdm1, Rnf11, Grm3, Zfx, Cenps, Cenpq, Ftl1, Sct, Tmem107, Ndufb6, Rpl35rt, Wwtr1, Snrpg, Ndufb10, Gpx4, Kdm4c, Rpl32, Tmem134, Rpp21, Lamp2, Myg1, Bcl2l11,
Rpl10, Siglec1, Cth, Gm12481, Gm9843, Ccdc12, Dph3, Cox7a2, Fabp9, Dcc, Pomgnt1, Cdca3, Gm7488, Rtn2, Wwox, Chmp2a, Pmvk, Snrpc, Slc49a4, Crygs, Gm6055, Exd2, Ciao2b, Krt27, Map3k10,
Rpl23, Rbis, Pnkd, Insig1, Aurkaip1, Chchd2, Rps23-ps1, Mrpl4, Med29, Rps16-ps2, Gabarapl2, Otulinl, GM11518, Rpl13, Rsrc2, Gm9, Rab44, Omt2b, Rpl26, Dkkl1, Gm8186, Taf1d, Rsph1, Rpl37rt, Zmat5,
HIST1H2AP, Ska2, Lmo1, Sox11, Rab9, Foxr1, Obox8, Rpl18a, Vamp3, Chchd10, Rpl15-ps3, Nol7, Nop10, Try4, Rgmb, Oosp1, Polr2c, Mapk7, Egr1, Rps21, Selenoi, Igfbp1, Hagh, Klrb1-ps1, Rpl11

Study: GSE85477
